# CRCGN015_HEPG2_48H:G06

Organism: Homo sapiens
Source: Harmonizome dataset Carcinogenome Chemical Perturbation Carcinogenicity Signatures
Set type: small molecule perturbation
Association: gene-small molecule perturbation associations by differential expression of gene following small molecule perturbation
Measurement: gene expression by L1000 assay

4,4'-thiobis(6-tert-butyl-m-cresol) 11.22 um perturbation at 48 h in HEPG2 (Carcinogenome)

Increased expression (1000):
AMPD1, HTR6, ICAM5, PTPRN, VENTX, DRD1, PIK3CA, CNGA1, ENTREP2, ARHGAP22, SRI, CHAC1, PFKM, CAMK1D, CRYBA4, AIPL1, FRMPD4, RTL8A, PRKAR2B, PRSS16, BZW2, BTBD8, CABP1, KLK5, KCNC4,
GPR132, OPRD1, ECHDC3, DNAI4, BEST2, LRRC49, VTCN1, KIF26B, CRYBB1, HTR1E, CACNG3, AP4M1, LDHB, GNA15, CEBPD, AANAT, SLC9A3, OR10H3, HPCAL4, CAMKV, GPRC5D, NRGN, FFAR3, PLCH2, CDH9,
GFRA4, APOL5, LDAF1, SLC2A4, DOC2B, SCN4A, OR7A10, KRT83, TCP10L, DRC11, UBE2L6, GIPR, SLC22A2, PRDM12, PIK3R5, PRKCE, PLA2G2F, GHRH, PRRG2, CRYBA2, KCNA1, ZBTB7C, CELA2B, GJA9, DOC2A,
TMEM40, GABRA4, CIAO3, STYK1, CHD6, DGKI, AK5, DNAI1, PEX5L, ARMCX4, GHSR, CLDN7, RASL10A, SCN8A, SEMA7A, CSDC2, PCLO, ZBTB3, TLR3, DRD5, JMJD4, HSD17B1, UGT1A8, HROB, TYW2,
WNT7A, TUSC3, CA7, PRKCG, GRM5, ASIC2, DGKB, KCNH1, CRYGA, INSL5, RSPH14, ARHGEF4, CHRM5, IL25, TAGLN3, RPS6KA6, BNC1, JPH3, UTF1, ATP11B, B3GALT5, DNAH6, LGALS13, ADAM30, TEF,
CNKSR2, CCDC71, FEZF2, FUT1, IL1B, CD300C, ACVRL1, LARP6, OPN1MW3, PRMT8, ZNG1A, ARL4C, INSRR, PDE6B, PRDM9, GRIN2A, MOCS1, CACNB3, MOGAT3, ZNF250, KIAA0319, GUCY2F, TAAR5, FAM90A1, NXPH4,
NR1H2, EGF, JHY, SIGLEC9, NPHP1, AP3M2, ANKS1B, AJAP1, SARM1, KCNQ4, ATP2B3, TM6SF1, AKAP5, TP73, CFAP69, DLGAP2, GCNT4, TLN2, SEC14L5, KCNQ3, DOT1L, APOBR, CHST4, NECAB2, EFNA2,
DENND2D, KCNE1, PITX3, TDRKH, RIMS1, CCDC33, C5AR2, NALF1, PDE1B, GUCY1B1, HESX1, ZFPM2, CCL7, CHRM2, GPR63, LDOC1, MMP23B, ADRA1B, POU6F2, FAABTP, MGAM2, PSORS1C1, TNNT1, SLC7A4, STXBP5L,
TAS2R3, NYX, OR3A1, MCHR1, IQSEC2, PGAP4, SCN2A, A4GNT, ZNF804A, PGM5, DUSP21, DNAJC17, FAM246A, NME5, SPEG, ATRNL1, CACNA1C, PGP, HHLA1, GPR162, SLITRK2, PNMA3, BRME1, NACAD, PAQR5,
FOXL1, EPN3, GABRA3, DUSP28, IAPP, SCN3B, HDGFL3, KIAA1614, PRSS50, ATOH1, THEMIS2, NGF, TSKS, IFNW1, HCN4, FGF5, XCR1, GRM7, ZNF215, HOXB8, LRRN2, H4C7, OR3A3, TAS2R1, BMP10,
EMX1, CD200R1, FOXD3, NPR1, PPIL6, GFM1, CINP, GJB5, TEX13A, SIGLEC8, ADRA2B, TRHDE, NEK11, CDC50B, TRPC4, PRSS23, MAPK11, GPRIN1, CLDN8, BRSK2, H2AP, SYN2, RIPK4, NIPSNAP3B, AGPAT4,
KCNB1, RXFP3, H2BC17, PRKG1, MEAK7, MED22, SLCO3A1, KCNJ5, SLC34A1, PITPNM3, CLXN, GJA5, GPR32, SLC5A2, GPR15, MTMR10, TRPV5, SH3TC2, EDN1, NCS1, POU3F3, CDKL1, SPOCK3, SSTR4, LOC128966586,
IMPG1, NFKBIL1, FSHR, SLC1A7, PCDHGA11, CDH8, SNCB, MLNR, PNMA8A, OR1A2, CASS4, GLB1L2, IFT56, MYH4, REM1, GRIK3, GRIK4, ZNF415, GRPR, NR5A1, FOLR3, TREH, SLC30A4, CAB39L, SPATA17,
ADAMTS8, MSH4, LBX1, OR10J1, SARS1, GNAT2, GUCY2D, CD101, KLK15, ANO2, NMBR, EFNB3, OR2J3, ARMCX5-GPRASP2, OAZ2, TULP1, TLL2, MAGEC3, IL1RAPL2, NPBWR2, FSCN2, KIF24, ANKRD37, GNAT1, KCNJ4,
PILRA, PGBD5, PRKN, KCNJ1, ITGA8, PRAMEF13, TRIM11, TMEM223, RHBDL1, SEC14L4, INA, FRMPD1, BARX1, EMILIN2, RIMBP2, CRYM, KIR3DL1, ACTL6B, TFAP2B, ARHGEF38, CDH20, SEPTIN5, ARHGEF9, THRB, TULP2,
ZNHIT2, ST7L, TAB1, MRM1, TACR2, CAMK4, NHERF2, EHF, CAPN11, PPP1R13B, LRRK1, TRIM49B, WNT6, TSNAXIP1, OR1G1, DTX2, B3GALT1, PTK2B, SPRYD7, USP29, GRIN2B, GPR6, HSFX2, BTC, ONECUT1,
STARD8, FMNL3, RBP3, PDE12, PTPRT, KRTAP2-3, GUCA2B, CAMK2A, RASAL1, H2BC3, BSN, OR3A2, KCNS3, IL12RB1, PDYN, GABRG3, SORCS3, GABRB3, SERPINB2, GPR68, CRYGB, SLC15A3, TUBA4B, PRLH, ATP8B3,
PTGS1, KISS1, MPIG6B, HSPB3, NPAP1, ST8SIA3, SIRT4, NCR1, DNAAF11, CXXC4, ETV3, PPOX, ZSCAN9, TAS2R4, CALCR, RUSC2, MSR1, NRDE2, RLN2, SLC24A4, SERPINB10, CUBN, COL19A1, KIR2DS4, KCNMA1,
PNLIPRP1, FOXH1, LINC02854, GPR85, PCDHA6, PLEKHH3, DPF1, IFNA1, CCDC40, ACSM1, B3GALT4, GPR25, SPEF1, RAB6B, ASIC4, NPY4R2, CDCP1, KIR2DS2, OR2W1, MYO15A, GPR173, CD300A, EPS8L1, TSSK1B, AGAP2,
OTUD7B, MS4A12, ADGRF1, DZANK1, EML1, ADGRB2, ZNF257, NHERF4, EXOC6B, CFAP43, NTSR1, DNAH2, AVPR2, GABRA5, ST8SIA2, CABP2, OPN1SW, MYH15, TRIM13, DNAJB5, COLEC10, KCNA10, OR1D4, SOX1, NTNG2,
TRPC6, CMKLR1, SPATA6L, EPHB6, RFX1, FGF16, ARMCX1, RTP4, RGS14, IRF6, TERT, B3GNT4, INS, DNALI1, IFT54, BTG4, RAB3A, NDUFAF5, MSI1, TAS2R7, SCN10A, GPR21, SATB1, PDZD7, OR11A1,
GJA3, CCRL2, TRIM46, TTC22, MYF5, GPR176, NEUROG3, DOK3, CRX, CACNG2, ARPIN-AP3S2, PHF24, ADCYAP1R1, PARP8, SERPINI2, NPVF, FOXB1, B3GALT2, GPRIN2, CLDN14, CHRNA6, KRT32, SLC27A6, CSN1S1, PAPOLB,
CTBP2, NMUR1, CCT8L2, RYR2, CEP15, ZNF221, KCNB2, ACR, OR2H1, PBOV1, AICDA, TLR1, CLEC5A, TNFSF8, TLR8, NTN3, LINC02210-CRHR1, LOC102725023, PAX4, GP9, NPFFR1, SLC18A3, ZBED2, KCNG1, MCTP1,
TBCEL, MROH9, SACK1E, NOS1AP, NTRK1, ALLC, RAD21L1, MYO3A, AQP8, CALHM2, MIER2, SCRN3, EFHC2, TIMM50, BBS9, TAF5L, LRTM1, HIGD1B, SLC22A14, SLIT3, PMFBP1, PRR15L, NPTX2, ADAMTS12, AGTR2,
POU3F4, TMEM8B, VPS35L, GLRA1, PTAFR, SCN2B, RAD51B, XRCC3, HOXD12, MLLT1, EPHB1, SPIN2A, HOXC5, P2RX6, CACNA1F, GBX2, WRNIP1, ZDHHC13, RPGRIP1L, CDADC1, HTR2A, TRNAU1AP, CHRNB4, MTNR1A, EHD2,
GJA8, CACNA1E, GPR27, DHRS9, H2BC11, MOB3B, OCM2, GALNT8, TAS2R13, ZNF214, FRMD1, CCDC87, FABP6, LFNG, BMP3, MMP27, CRYBG2, BACE2, MUC1, LYZL6, FAAP20, OMP, ZNF93, ZNF585B, SLC28A1,
ELOA2, SH2D3C, NIPAL3, CAMK1G, GALNT14, ZNF780B, TSPAN2, IFNA5, RNF186, FAT2, ARF3, CRHBP, CAV1, HECW1, GTPBP10, CD9, BRDT, ADRB1, ZFP2, ETV2, CFAP46, CAPN1, ELAVL4, HTR1A, RFPL1,
ADCY2, KRTAP5-3, SSTR3, RARG, PTN, MAP3K13, ADAM18, FBXL7, DNAI2, HCRTR1, RIMS3, PLEKHG3, CYB5R5, PAPSS2, CRHR2, SLC35C1, ADAM29, S1PR5, ZNF710, LIN7B, TPBG, NFATC4, ANKRD6, DNAJC28, MAPRE3,
OR2H2, FGF22, OR1E1, PHEX, CACNB1, OR7E24, SLC12A1, RERGL, DNAH3, KIR2DL4, DRD2, COQ8B, PLCH1, OR7C1, PCDH11X, FCGR3B, TEX11, CELA2A, P2RX2, BDKRB1, SHC3, ADRA1A, RNF17, C3AR1, BRS3,
YIF1B, FNDC8, RAB36, THSD4, FOXD2, FKBPL, TACR3, TEX12, CTRC, TAS2R16, DUSP11, IL36R, PREX2, ZNF234, GK2, ERBB4, DIPK2B, CCDC169-SOHLH2, MORC1, PRAMEF10, GRM3, PCDHB8, FAAP24, SSX1, UGT2A1,
OR2J2, HDHD5, SPMAP2, OR2F2, AP1S1, PURG, PVRIG, DSE, SHOX, RADX, ASCL3, UNC13A, CYB5R2, SSTR1, H2BC15, HTR3B, SHISAL1, PGK2, TMEM143, EPHA7, DRD3, CALY, CLCA4, AKAP6, KIAA0408,
ZNF749, CIBAR1, KCNN1, JCAD, HTR4, PDE6H, ZNF80, GNAO1, INHA, SLC5A4, RBPJL, PTTG2, NXPH3, PF4V1, HAPLN2, CYP2A13, ELL, SSTR2, CAPN9, ZNF467, PAIP2B, PDHA2, UBQLN3, CMAS, PID1,
BAMBI, GP6, EPB41L4A, PCDHA10, SDK2, MYO16, HES2, TMEM265, GAD2, ORC3, GNGT1, BAIAP3, FSD1, TBX5, TIPRL, SGCA, TNFRSF13B, ZNF682, SPON1, TBX6, ST8SIA5, TLX2, FCGR2B, PAX1, UCP3,
NECTIN1, FLNC, IL15RA, POMC, TNFAIP8L2-SCNM1, NRXN3, SLC4A3, NTN1, TTC23, ZNF132, OR12D3, CORT, PHF13, CCDC181, PPARD, MC3R, BCAT2, FAM153A, TREX2, OR2B2, HSF1, BFSP2, OTOR, RASA2, CELA3B,
DYRK1B, UCP1, PRH1-TAS2R14, ALOX15B, STOML1, S1PR2, AMIGO2, ARHGDIG, GLRA3, NEB, PPIAL4H, FAM135A, PAX8, RASL11B, ZNF623, RAB27B, AMELX, ZPBP, CDK5R2, SPINT1, MS4A2, GABRG2, NEUROG2, FOXE3, OAZ3,
HDAC9, NOVA2, DNAAF8, LIN37, FOXG1, DRP2, DGKQ, AKT3, MC5R, ADGB, TREM1, SLC13A1, ADAM8, ASIC3, MSRA, POU1F1, SLC6A5, TSHZ2, ETV7, NOX3, ACTN3, ZNF35, KLK10, VSX1, KIRREL1,
GCM2, GRK4, MILR1, PARD6A, PROP1, CHRM4, CHRNA4, TEX30, ASMT, RAPGEF3, DAGLA, HRH4, FGF23, TSGA10, CPLANE2, PAPOLG, NR5A2, SSBP2, RNF32, PDE6A, GLI2, ADAM11, CSRNP3, GSTT4, KNL1,
AGBL3, LRAT, PTGER2, ATG10, SLC28A3, DRC3, PKD2L2, MED9, PHYHIP, ADAP1, ADCYAP1, SCRT1, TANC2, TRIM21, APOBEC3G, RAB43, FBXO41, HRH2, P3H2, MED25, TSBP1, KCNK1, CNGB1, TNFRSF6B, SIGLEC5,
ALX3, EGR4, CFAP45, ZNF157, CMA1, FGD2, ANKRD2, KRTAP9-9, APBB1, ADCY10, PSTPIP2, PLA2G2E, CARD14, TMSB15C, HOXD3, ST6GALNAC5, GCG, UNC5C, MPPED1, PDCD1LG2, FGF12, HS3ST2, ZFP36, PARM1, NCR3,
P2RY4, TBXA2R, KCNG2, LEFTY1, OSBPL1A, GSC2, VPS50, FSTL4, ARMC7, TAS2R9, HIC1, IFT140, SHB, ATP1B4, KCNH6, KCNK13, AMELY, MTMR7, IFNA8, SPICE1, CALML3, CDY1, TRPC5, SPATA7, ALOXE3

Decreased expression (1000):
RPS4Y1, ANXA5, ALDH1A1, RHOB, ETFB, S100P, SKIC2, APOH, APOA2, AMBP, ITIH2, APOB, AHSG, A2M, KDM3A, APOA1, IL17RB, CEBPA, HMGA2, GPC3, NFIL3, ASPSCR1, SERPIND1, C5, RBM6,
CHMP4B, APOC3, SLC5A6, LYZ, HPD, SERPINC1, ABCC2, PCBD1, ODAM, DDX5, AKT1, SEC23A, TARBP1, OXA1L, APOE, PYCR1, HERPUD1, MTTP, MGST2, ASGR1, CD320, HACD2, EML4, ORM2, ANKRD10,
AGMAT, MCUR1, ORM1, IST1, COL9A3, ASCC3, SLC25A13, IGFBP1, PLIN2, ZDHHC6, IBTK, PTCD3, ZBTB35, PRPSAP1, PPP2R3C, B4GAT1, RSAD1, ACY1, TRAM2, COMMD3-BMI1, PEBP1, SCAND1, SULT1A2, MAP4K4, MRPL19,
CHPT1, YTHDC1, RNASE7, APOC1, MSX1, HLF, IGF2R, EZH2, CPB2, NNT, PROS1, ANKRD17, PPM1D, RBP4, NCOA4, ABCG5, SERPINA7, TFB1M, NR0B2, FKBP3, ASGR2, ABCE1, ZBTB11, MBNL3, ID2,
TAF11, PRCP, DHRS2, STK25, FASTKD5, EHBP1, EAPP, GDF15, FBF1, LYSET, PLOD1, GMDS, WDR6, SLC17A9, SREK1, IQGAP2, SSUH2, SLC43A1, RPS6KB1, RPS6KA3, SCAF8, CCNA2, FTL, APOM, P4HB,
MTPAP, CTSH, ADI1, A1CF, GOLPH3, REV3L, ENOPH1, CEBPZ, SEC31A, F5, CLTC, ARGLU1, CHKA, C1GALT1, NEMF, ASXL1, SPOP, WDR43, ATP5PD, CNNM3, TPX2, ACSS3, SSR1, TRPC4AP, FBXO7,
PHKB, NCOA6, HADHB, POP5, PIPOX, BLVRA, TOR1AIP2, SH3BP4, RELN, PREB, PRPF39, MARCHF7, SPHK1, MATN3, CTNNAL1, FNBP4, USP8, ABCF3, UQCR10, SNF8, ITIH3, WAPL, SMG8, IPO4, CD99,
RPN2, FXN, SERINC1, FGG, CH25H, GALE, ANP32B, CEMIP2, GCSH, FAM8A1, ZBTB24, GLT8D1, ATG9A, SESN1, VIL1, POLA1, JPT1, RETSAT, KRT10, KIF5B, SLC35D2, EPB41L2, AKIRIN1, DUSP9, MRPL12,
NCBP3, PIEZO2, TXNDC5, SIAH2, PSMG1, POGLUT1, TIMM13, BST2, LCAT, TTC28, MCM3, GAA, PUM2, KDM5D, WDR12, ZNF518A, CASC3, RNF220, FGA, PIK3R4, NUBPL, CRLF1, YME1L1, RAB4A, ATP7B,
CRY1, NHERF1, MTIF2, RBBP6, GRSF1, EIF1AY, DDX3Y, TBC1D4, LRPPRC, ABCB6, SUPT16H, TMEM185B, CRYZ, RPL36AL, HSPA5, YIF1A, ZMYND11, SNX5, ATP1B1, TXLNA, CFI, SLC25A2, CSK, SIRAL2, ELOVL2,
VDAC1, RANBP2, KPNA2, ZCCHC8, SLC16A6, AFG3L2, MAP4K3, DCXR, ARL5A, UBP1, SLC41A3, NEDD8, PLAC8, SCFD1, CNRIP1, ABCA5, ACIN1, F7, RBM39, CYP27A1, HADHA, COCH, PECR, BCAS3, SRP54,
LYRM1, TLCD3A, RANBP9, CMC2, UCKL1, FABP1, CTSA, MTR, ARL6IP1, TLE1, ALDH18A1, SAA4, HDAC1, SEMA3B, DMAC2L, PABPN1, NISCH, STX16, LUC7L3, SUB1, PEG3, LBR, MEMO1, KIF1B, MRPS7,
SERPINA3, UNKL, MEX3C, ATP6V0E2, CYP1A1, B2M, ERLIN1, MXRA8, FOXRED2, COQ2, HHEX, NDUFA10, NPIPB5, ARID3A, ITPRID2, CENPX, RPS15A, GMPPA, ZNF556, SORD, BCLAF1, EIF5B, PARN, UGGT1, LASP1,
SEC24A, TRIAP1, ECD, ANAPC1, CLPX, DNAJC10, CEP43, TMEM135, BZW1, STAM, APMAP, ENDOG, ZBTB20, MTO1, PPP6C, SAC3D1, NIPSNAP1, IGF2, PM20D1, RNASE4, CORO1C, INPP5A, MBIP, MAGED4B, ITCH,
NIP7, AIMP1, IDE, ZMPSTE24, RBM10, GSTT1, HSPE1, SLC19A2, TGFBR2, UTP20, SRSF2, COX15, TIA1, HDLBP, SLC35H1, PNN, GUF1, AUH, EDF1, SEC61B, VAT1, GAS2, GCFC2, NPR2, NDUFC1,
C3, KANSL1, DNAJC9, HNRNPR, DUS1L, FGL1, FOXK2, WDR33, PTPRG, PCMTD2, PPM1G, MED17, RPS26, NAE1, AXIN1, MRGBP, SMIM10L1, HNRNPDL, RBM14-RBM4, ATP6V1G1, PSMB1, PLCB3, IKZF5, SULT2A1, QPRT,
PFAS, CDK6, DKK1, KIN, PGC, CSE1L, JMJD1C, BMS1, RBM28, NAA35, MPHOSPH10, UBE4A, CHD1, SERPINF1, TIGAR, ISCU, SEPTIN2, MTUS1, TTC38, SRSF3, TRIM26, ASF1A, DLK1, ESF1, ZNF266,
ATMIN, MED23, AKAP8, XYLT2, LOC128125822, PCYT2, SYNGR2, DHX29, NAGPA, TENT5A, SEC16A, FAM53C, NRIP1, RMND1, HLA-A, MICU2, NFS1, SLC7A6, ETNK1, VPS54, CRYL1, RPS27L, ATP5MC1, SDR39U1, UBIAD1,
TM9SF3, PARP4, FGB, EMC8, GTPBP6, GLG1, ASDURF, MRPL46, USP7, SIGMAR1, FRS2, TF, STAMBP, CD164, ANAPC5, UTP18, DHRS11, TUBD1, TMED7, DYNC1H1, PCK2, ARFGAP2, PPP2CA, HNRNPD, PPID,
ZNF587, GCNT1, GPATCH8, CDR2, LRP5, CCDC59, NEK9, SLC35B1, TM4SF5, SLC38A10, TNFRSF10B, RBM25, RBM15, CAPNS1, SEPHS2, SFPQ, TM9SF1, ACTG1, RPS27, DENR, C4BPB, TMEM123, ATP5F1E, SCCPDH, KPNA3,
CNPY2, TOP2A, ASXL2, ATAD2B, LGR4, LAMB1, SCML1, CAPN7, DDX19A, DNAJC5, EIF4E, CST3, SIRT7, THUMPD1, LOC112694756, PRP4K, ANG, CNDP2, CDKN2AIP, CSTF3, OSBPL9, MRPS16, MTG1, TOMM6, TMT1A,
GALNT1, IARS2, BIRC2, ARID4B, TSR1, ZBED1, UAP1L1, AGAP4, LANCL1, GTF2H5, EIF4EBP1, SLC39A6, ARFGEF2, NOL8, CPPED1, LCMT2, AKR1D1, YRDC, PAK1IP1, CPVL, ZC3H7A, TGFBI, LRBA, RPS29, OGFOD1,
MAGED1, WDR11, DUSP3, MCCC2, DONSON, NT5C, PHF10, TFPI, PSME2, CIDEB, ISCA1, CLCN5, YAP1, PLK1, ECI1, THADA, DDX56, DARS1, ZNF443, HNRNPK, SERINC5, SLC39A14, ASAH1, SPATA20, NPC1L1,
TMX1, PDCD11, SOAT2, PCYOX1, NCOA3, ERP29, ABCB4, PTGDS, PCBP4, NQO2, TIMM9, DCPH1, NFE2L2, SMC5, SLC22A3, DHRS4, GOLGA8A, PHB1, DAAM1, PPIG, NUP43, SF3B1, PRMT5, POLR3E, SOBP,
PDF, UPF3A, PYGL, HNMT, CYTH1, NOLC1, NOL7, TM9SF2, NAP1L4, SPG7, RNFT1-DT, USP36, U2SURP, ZMAT3, TSPYL4, CRTC3, SMPD4, NME1, PIGF, RRN3, KIF14, GRID1, HNRNPF, ECHS1, TESC,
LIN7C, ENTR1, CENPN, RNMT, ANKRD40, XPO1, UQCC1, THAP11, COMMD3, APPL2, DDB2, HNRNPA2B1, KMT5B, HEATR3, COLGALT1, PRDX1, RBM5, ECI2, SPTBN1, VCP, TOR1AIP1, PUM1, IRS1, MTMR4, ACOX2,
RETREG3, TGOLN2, SECISBP2, H3-3B, JARID2, VTN, AGA, NDUFB1, RNF103, PON2, MPC1, HIBCH, LOC124907837, CEP76, CCL20, KAT7, STOM, IGF2BP2, CDK4, ACSF2, CGGBP1, NME4, HNRNPU, BAG2, SLC47A1,
CPNE1, ATG4B, CDIPT, PDE3B, TGFBR3, XPO6, PAIP1, SOAT1, MYO5C, RHBG, TOMM70, ASAP3, GIGYF2, GYG2, MCM5, MTCH2, SRSF9, UBB, SBNO1, TMEM214, BLMH, SPG11, MBL2, SPAST, DNAJC15,
TRIP12, ABCC10, CCS, SPTLC1, GIPC2, ARHGAP12, CCT3, LAMP2, GGNBP2, HACD3, SERPINA10, GMPR2, BTAF1, THTPA, PHACTR2, TMEM267, PROM1, ALG9, MED24, YTHDF3, GRB2, FER, PIK3C2A, CTDSP1, UBA2,
SS18L1, CMPK1, HSPD1, RGN, DNMT3B, NCK2, PPM1H, MED13, SRSF10, DDR2, CTR9, IVD, WDR59, WAC, GK, CKLF-CMTM1, BLTP3B, YWHAB, RPRD2, VKORC1, RIOK2, CCNJ, NECAB3, TMEM106B, RCBTB1,
CDCA4, CASP7, PPFIA1, PIGB, SNX24, TOB2, PMP2, PDZK1, RFK, TMEM131, FLVCR2, NELFCD, LIN7A, LARP4, MARCKSL1, RBM12, SON, PIGG, PHYH, AAR2, TMEM255A, NT5DC2, CHSY1, APEH, TSTD2,
PDZD8, CLK4, TRAPPC2L, PRKCZ, VDAC2, ZNF593, TKFC, MMP24-AS1-EDEM2, KRR1, ZFR, LAIR2, RPS13, CPNE2, AZIN2, CCT7, ANP32E, SPAG9, MSL2, EIF1B, FOXN3, TUBG1, GCH1, POTEF, EMID1, TRIB1,
PPP1R8, CIRBP, SLC39A4, ATXN7, CXADR, LGR5, EEIG1, STAT3, CYBA, GOLGA4, SERBP1, CARMIL1, G3BP2, NME2, MCF2L, ALDH4A1, YTHDF2, AKAP17A, POLR2B, KYNU, TBX3, SUCLG2, HEATR1, SERPINF2, EP300,
RPS6KA1, SAMM50, MRPL23, TRAPPC12, THOC2, ABHD14A, IMPDH2, GLRX, PAAF1, UBE4B, HSPA4L, ELF2, NT5C2, COPB1, ANKRA2, MDN1, DECR1, CCDC86, SLC25A10, KIF20A, REXO4, MIS12, SRRM1, PMPCA, ASH2L,
GCLC, NEDD9, CAPZB, DUSP14, SPCS1, DDB1, TAF9, SNX6, RASSF1, SLC20A1, MAGT1, RNF114, NUP54, SGSH, HACD1, TJP2, MICAL1, RPP40, PEPD, CCDC90B, PRPSAP2, VPS4A, QDPR, RPL27A, DAZAP1,
RPS19, ABCG2, DDTL, FCGRT, POLDIP2, NSMCE4A, UBA3, EWSR1, NINL, SHOC2, SMARCD2, STARD7, GNA11, MDC1, ECHDC1, NUP210, SF3B5, DDX18, HSD17B11, EIF4B, ATP1B3, NUP160, SNAPC1, POLG2, CNIH1,
CDCA3, USF2, HMG20A, MAP3K4, RAB5IF, TXNDC9, LMAN2L, PSPC1, GOLGA6L9, CYB5R3, ABAT, ZNF189, SKIC3, TBCA, MGA, TBP, RPS27A, TAF1D, MAP1LC3B, GNPAT, CEP85, HELZ, INTS13, GLDC, PDCD2,
TBCB, GSTA4, SEC23IP, PEX13, PTBP1, CSTF1, TFF1, HEXIM1, FBXW4, RMDN1, MAPK1IP1L, OGFOD3, TIMM23, ALG8, GOLGA1, BIRC5, AGR2, BMP4, ASMTL, CIAO1, ODR4, CTNNB1, SERPINA5, OTUD3, RALGAPB,
PDCL3, RABGGTB, RPLP0, EIF3I, NUP98, SRSF6, NEK4, HAUS4, APOC2, MCM10, SHCBP1, S100B, GGA2, USP1, TULP4, JUND, CLOCK, USP6, PLIN3, FAM169A, PNPO, CTPS1, GALK1, TTF2, NDRG3,
GID8, SND1, RBM4, PLEKHB1, PMF1-BGLAP, RNF144A, TOMM20, BOLA2B, MZT2B, IL6ST, ZNF24, VPS26A, MAPK6, MCM9, GALNT2, KDELR2, CNOT7, NCBP2, RPS8, MPV17, TRIM37, SEH1L, CNOT9, CCDC6, PPFIBP2
